Chicago Sky Blue 6B
Homo sapiens, DSigDB

Evidence: expression signature from Connectivity Map microarrays

Down in HL60 cells (4):
AP1S1, LMNB1, PPP3R1, TAF15
